Organism: Homo sapiens
Source: Harmonizome dataset NIBR DRUG-seq U2OS MoA Box Gene Expression Profiles
Set type: drug perturbation
Association: gene-drug perturbation associations by differential expression of gene following drug perturbation
Measurement: gene expression by RNA-seq

Increased expression (7):
- BLOC1S1 (biogenesis of lysosomal organelles complex 1 subunit 1)
- PPDPF (pancreatic progenitor cell differentiation and proliferation factor)
- RRP9 (ribosomal RNA processing 9, U3 small nucleolar RNA binding protein)
- SERP1 (stress associated endoplasmic reticulum protein 1)
- PSMD12 (proteasome 26S subunit, non-ATPase 12)
- AKR1B1 (aldo-keto reductase family 1 member B)
- TRMT112 (tRNA methyltransferase activator subunit 11-2)

Gene list: AC-90-QA75_1uM
Dose=1uM, Benzenesulfonamide, 4-amino-3,5-dichloro- (Novartis, 89607)
Link: https://pubchem.ncbi.nlm.nih.gov/compound/89607
